theobromine-4958
Homo sapiens, Harmonizome dataset CMAP Signatures of Differentially Expressed Genes for Small Molecules

Set type: small molecule perturbation
Association: gene-small molecule associations by differential expression of gene following small molecule perturbation
Measurement: gene expression by microarray

Increased expression (98):
CCNO, CDKL1, ZNF783, MYH14, SLC22A14, EMC3, KCTD17, C11orf21, ZC3H13, TRPC1, TUBA4B, GLP1R, MED25, TFF2, RAP2A, ARHGAP35, SPINK1, DENND3, LRRFIP1, SGCD, RAD51, BAHCC1, SCN10A, EDAR, EIF4EBP2,
TCTN2, ADAM5, IKZF1, FAABTP, CHI3L2, SLC12A4, SNHG14, GABBR2, ZC3H7B, SSX3, KCNH6, DOP1A, OLFML2A, GGA3, FGFR1, PDK4, GYG2, RASGRP2, APBA2, ZNF446, ZNF589, NADK, RBFOX1, OGFR, RAD23B,
MMP3, SIDT2, LTBP4, PCNX1, CCDC85C, H4C6, SEMA4D, DST, ADGRA2, PPFIA3, RAB6A, KCNK10, GK3, LAT2, FAM131A, MOBP, ECPAS, SUGP1, FRMPD1, RMND5A, S100A7, PIP5K1A, BAIAP3, HPN, KDM8,
TEP1, RABEP2, PTPRB, SPHK2, SLC24A1, APC, DOCK5, KRT31, POPDC3, BORCS6, MYL4, MYOZ3, ZNF710, GSTA4, RBM5, PIDD1, TEF, THBS1, BLTP3B, ADAM12, ABCA2, DOCK6, ELAVL3

Decreased expression (99):
- HCFC2 (host cell factor C2)
- ZNF668 (zinc finger protein 668)
- HTR1E (5-hydroxytryptamine receptor 1E)
- OR7E156P (olfactory receptor family 7 subfamily E member 156 pseudogene)
- SGCG (sarcoglycan gamma)
- TESC (tescalcin)
- SLC25A23 (solute carrier family 25 member 23)
- NUDT2 (nudix hydrolase 2)
- OR7E47P (olfactory receptor family 7 subfamily E member 47 pseudogene)
- CBL (Cbl proto-oncogene)
- NECTIN3 (nectin cell adhesion molecule 3)
- PITX2 (paired like homeodomain 2)
- PRELID3A (PRELI domain containing 3A)
- GNL3LP1 (G protein nucleolar 3 like pseudogene 1)
- EFNA3 (ephrin A3)
- SRD5A3 (steroid 5 alpha-reductase 3)
- CLDN15 (claudin 15)
- ISG15 (ISG15 ubiquitin like modifier)
- ERI3 (ERI1 exoribonuclease family member 3)
- AMT (aminomethyltransferase)
- C14orf93 (chromosome 14 open reading frame 93)
- IFITM1 (interferon induced transmembrane protein 1)
- GABPA (GA binding protein transcription factor subunit alpha)
- RGS17 (regulator of G protein signaling 17)
- ZNF331 (zinc finger protein 331)
- HS3ST3A1 (heparan sulfate-glucosamine 3-sulfotransferase 3A1)
- SLC68A1 (solute carrier family 68 member 1)
- HSPA1L (heat shock protein family A (Hsp70) member 1 like)
- BAK1 (BCL2 antagonist/killer 1)
- USP27X (ubiquitin specific peptidase 27 X-linked)
- CENPT (centromere protein T)
- SLC38A12 (solute carrier family 38 member 12)
- NPM3 (nucleophosmin/nucleoplasmin 3)
- PIK3R2 (phosphoinositide-3-kinase regulatory subunit 2)
- MCUB (mitochondrial calcium uniporter dominant negative subunit beta)
- CST6 (cystatin E/M)
- FOSL1 (FOS like 1, AP-1 transcription factor subunit)
- ITGA10 (integrin subunit alpha 10)
- CHAC1 (ChaC glutathione specific gamma-glutamylcyclotransferase 1)
- GPRC5C (G protein-coupled receptor class C group 5 member C)
- C5 (complement C5)
- ERMAP (erythroblast membrane associated protein (Scianna blood group))
- FBXL6 (F-box and leucine rich repeat protein 6)
- FAAP100 (FA core complex associated protein 100)
- TRAIP (TRAF interacting protein)
- AEN (apoptosis enhancing nuclease)
- PEX26 (peroxisomal biogenesis factor 26)
- ZNF37BP (zinc finger protein 37B, pseudogene)
- COMMD9 (COMM domain containing 9)
- FBXL15 (F-box and leucine rich repeat protein 15)
- FAM204A (family with sequence similarity 204 member A)
- TSSC4 (tumor suppressing subtransferable candidate 4)
- SEMA4A (semaphorin 4A)
- TAF15 (TATA-box binding protein associated factor 15)
- CWC25 (CWC25 spliceosome associated protein)
- ANXA2P3 (annexin A2 pseudogene 3)
- NPY1R (neuropeptide Y receptor Y1)
- H1-4 (H1.4 linker histone, cluster member)
- CISH (cytokine inducible SH2 containing protein)
- ZFP69B (ZFP69 zinc finger protein B)
- IFI6 (interferon alpha inducible protein 6)
- GFPT2 (glutamine--fructose-6-phosphate transaminase 2)
- ARHGEF16 (Rho guanine nucleotide exchange factor 16)
- ARMCX2 (armadillo repeat containing X-linked 2)
- SLC47A1 (solute carrier family 47 member 1)
- SLC35C1 (solute carrier family 35 member C1)
- SLC12A8 (solute carrier family 12 member 8)
- ZNF747 (zinc finger protein 747)
- ATP13A2 (ATPase cation transporting 13A2)
- VLDLR (very low density lipoprotein receptor)
- MOSPD3 (motile sperm domain containing 3)
- C14orf132 (chromosome 14 open reading frame 132)
- TRAF2 (TNF receptor associated factor 2)
- CYP26A1 (cytochrome P450 family 26 subfamily A member 1)
- FAM86C1P (family with sequence similarity 86 member C1, pseudogene)
- PRODH (proline dehydrogenase 1)
- CGREF1 (cell growth regulator with EF-hand domain 1)
- METTL2B (methyltransferase 2B, tRNA N3-cytidine)
- PLA2G3 (phospholipase A2 group III)
- H2AC13 (H2A clustered histone 13)
- CEMIP2 (cell migration inducing hyaluronidase 2)
- FBXW12 (F-box and WD repeat domain containing 12)
- ZNF862 (zinc finger protein 862)
- IFI27 (interferon alpha inducible protein 27)
- STK16 (serine/threonine kinase 16)
- PIGH (phosphatidylinositol glycan anchor biosynthesis class H)
- BCORL1 (BCL6 corepressor like 1)
- DNMT3A (DNA methyltransferase 3 alpha)
- ZDHHC14 (zDHHC palmitoyltransferase 14)
- TBC1D17 (TBC1 domain family member 17)
- CBX8 (chromobox 8)
- ATG16L1 (autophagy related 16 like 1)
- CCNT1 (cyclin T1)
- DUSP8 (dual specificity phosphatase 8)
- IKZF5 (IKAROS family zinc finger 5)
- XYLT2 (xylosyltransferase 2)
- POLR1HASP (POLR1H antisense, pseudogene)
- DGKE (diacylglycerol kinase epsilon)
- HMBOX1 (homeobox containing 1)
